# GSE233679 14 V 13 NICOTINAMIDE HUMAN

Organism: Homo sapiens
Source: Enrichr library RummaGEO DrugPerturbations 2025
Set type: genes differentially expressed after treatment with a drug or compound
Resource: https://rummageo.com/

Up-regulated or higher (861):
ERAP2, BTBD8, KCTD20, CALCOCO2, FUCA1, FBLN5, APOBEC3A_B, FLNC, OS9, SYT15B, FSTL3, ATAD1, SH3KBP1, NPPB, PAPSS2, MYADM, ZDHHC9, MAPK8IP3, PABPC4, SRPX2, FBLIM1, TNF, IRS2, VEPH1, DNAJC6,
POSTN, TNFRSF21, MTCL1, MAN2C1, MPPE1, FAM114A1, ADGRL1, P3H1, ADAT2, ATP2C1, OLAH, BAIAP2L1, NQO1, DENND2D, HEG1, SLC7A11, UNC13B, ZFP36L1, SRGN, LHPP, SEC24D, VSIG10L, UBE2H, TNIK, CARD11,
FAM3C, FUT8, ACTN1, VASN, EPDR1, EEF2, C1QTNF1, ITGA4, RUSC2, PIBF1, CLDN1, DOK7, SESN1, SYCP2, NFE2L2, ZMAT3, C1orf21, EGR1, PGGHG, ISYNA1, PTGS1, PLSCR4, GJC2, NRCAM, BDNF,
SIAH2, SYNGR2, TMEM117, GLB1, UXS1, ACADVL, EXT2, HPS5, BMP1, MAFK, GOLGA8N, LRP12, SLC9D1, DSC3, FMNL3, BTBD3, SPHK1, TLR4, TRPC4, ARHGEF3, FOXG1, MYO15B, PIM2, CPT1A, CCNDBP1,
MPZL1, SPANXN3, APCDD1L, GALC, TMEM164, ECPAS, TXNRD1, PPM1J, MEST, FBLN2, EPHA3, MACIR, ERMP1, SNX24, SNAI1, OPLAH, ARSK, ZNF175, CD274, ENTPD4, ADAMTSL4, MXD1, GSDME, P4HA1, IKZF2,
NFAM1, RAB11FIP5, CPA4, PHF10, DGKI, PLAAT3, CMTM4, GATA6, MTHFD1L, LYNX1, MYL12B, IARS1, PCYOX1, ENDOD1, MGAT4B, ADAM9, SERPINE2, MEDAG, EPAS1, LRP10, HOMER2, LMAN1, MGST1, MMP24OS, PTPRS,
PACS1, TBX20, CACNG8, DESI2, EVA1C, ADARB1, LATS2, GLIPR2, MAP3K6, IGF2, TGFB2, VGF, GDF6, ITGA11, PLXNB2, BEX2, SLC6A6, PCCA, LTBP3, ADCY7, OXTR, GLIS2, LMNB2, PDPN, ADAMTS7,
GOLM2, PANX2, CLCC1, ARIH1, IPO5, GALNT3, IGFBP3, ABI3BP, KLHL5, HSPB6, CCDC80, CRISPLD2, NTN4, CDC42EP5, FSTL1, TSPAN14, SPEG, SORT1, LITAF, TAGLN, ADCY6, EMC1, RNF150, SEC14L2, TINAGL1,
ST6GALNAC5, CAPRIN2, PHYKPL, SPRY4, CTBS, ERP44, EIF4B, RARB, GSTM2, ARRDC4, CRTC1, COPG2, COL3A1, CYP4V2, CDPF1, MARCHF4, FAM177A1, WDR1, AKR1C1, FAM167A, VPS37A, FGF13, ANKRD1, ANK3, SLC39A11,
LMOD1, SLC17A5, LMCD1, EIF5A2, SLC19A2, KCNC4, ABCC3, ABCB6, PHLDB2, TSPAN13, GSTM1, TFEB, GDF15, FLNB, SEC14L1, FBXO36, URB1, BNC1, ITSN1, DSG2, PYCR1, DUSP12, NEK7, MAOA, SLC39A14,
DOK4, ARMC8, PTPRJ, SMAD6, NIPAL1, SEZ6L2, RPS6KA2, TNFRSF10D, DIXDC1, FGFR3, ITFG1, DNAJB4, SERPINA3, ABCA2, ATF6, SLC22A5, ZNF106, STXBP2, NEK6, TNFSF12-TNFSF13, TKT, MT1A, PTGIS, CROCC, NAAA,
COBLL1, EMB, LOXL4, TPM1, MAP6, SLTM, KLHL24, MGARP, CUL4B, OGA, PCDH10, MTHFD2, RDH10, EMC2, SIRAL2, GFPT1, MACROD1, KRT7, PCGF5, ARHGEF26, ASAP2, CCDC68, PPARA, LOC102724428, NIPA1,
KCMF1, IGFBP5, CSGALNACT2, LAMA2, AMFR, EBF3, PON2, MYO1E, ADAMTS1, HIF3A, ITM2A, TTLL3, PLXDC2, ERI1, CERS6, CRIM1, CUX1, FECH, YIPF5, SCARB1, COL21A1, UAP1, PSAT1, SHC1, MYRF,
NOP53, LXN, HIF1AN, EFEMP2, AMIGO2, MAN2A2, KCTD11, ASNS, COL4A5, MN1, ASMT, MXD4, FTH1, DKK1, MATN2, FBN2, SULT1A1, SULF1, SLC9A2, ATP2A3, NAP1L1, CASTOR2, ERCC6, PAWR, HHIP,
KDM4B, ADAM19, ANTXR1, NXF3, MYH13, PDE4DIP, GAL3ST3, TXNIP, CRELD1, FAM20B, PDLIM3, STXBP1, HERPUD1, CD200, C1orf198, CSDE1, COL4A1, COL4A2, SLC16A12, CLN8, TMEM44, NOTCH2NLB, CRTAP, GATA4, PSTPIP2,
PKP2, NUBPL, SCARF2, FYB1, EIF2AK4, DEGS1, CFH, GNB5, REXO2, TSC22D3, HEATR5A, TAX1BP1, ST18, SEMA4F, PSD4, DDAH1, ALDH1A3, TPCN1, GPNMB, RHOBTB3, RARA, WDR41, TNS1, DRP2, RARG,
DDIT4, LARS1, B3GALT2, EPHB6, RAD50, RBMS3, SYNGR1, COL16A1, DDHD1, MYO6, TRIM44, FBN1, OLR1, ST6GAL2, SLC7A2, FMO4, GCFC2, NIPAL2, CABLES1, ARSD, FAH, FKBP10, POLR3G, B4GALT1, BHLHE40,
DLC1, ULK2, PHKA2, ACTA2, EDA2R, CTPS1, RPS6KL1, MRLN, NEDD9, AGFG1, NUAK1, PLA2G4A, ATP13A2, SEPTIN6, SPATS2, NBPF10, PIGZ, SLC13A3, UGCG, PDE4A, CAND2, GLMN, LOXL3, DLG1, OVCH1,
NRXN3, TTC7A, CDK14, TAB2, SOX17, BLTP3A, TMEM168, IGFBP4, DRAM2, LAMC2, DHRS3, GLRX, EPS8, TIPE3, SKIC3, SLC17A9, GADD45B, PDE10A, ANGPTL4, KIF21A, ZNF585A, PPP1R14A, FGFR1OP2, GSTM3, INPP4A,
BET1, TNFRSF10B, IFT27, EPG5, PTPRU, ITPR1, FOXN3, GLTP, POFUT2, EFNA5, JDP2, CDKN2B, SIPA1L1, ZBTB16, CALCOCO1, EPGN, CERCAM, GABARAPL1, OSBPL3, RPS3A, TRIM56, RGS4, MSRB3, TBC1D16, KCNG1,
STC2, AKT3, PLAT, SMAD7, FHL2, FEZ2, IGFBP7, RARRES1, PGM3, GID4, MAP1LC3A, NEK9, ACSS2, PVR, POLH, SPOCK1, WWC2, ARHGAP23, GPR65, ITGB5, PDXDC1, ARRDC2, SLC25A43, IFNGR2, AP1S1,
CCPG1, RGL2, GPX7, ABI2, MELTF, TGFBI, ZNF185, FKBP5, LRRK1, STK38L, SLC16A4, RRAS, EXOC8, GALK1, MMP2, UBE3C, ZNF692, PACS2, SQOR, ACY1, CLIC4, HAND2, DNASE1L1, CLVS2, RFTN1,
AK4, CMBL, EDIL3, ERGIC1, ADA, PTGR1, HSP90B1, SLC9A7, BATF, NBR1, AOX1, EPRS1, ASB1, LRRC38, FAM8A1, ZPLD1, GOLGA8B, UNC5B, KCNK6, UBQLN1, CNN1, SMIM11, HERC4, COLGALT1, ATXN1,
TMEM171, ENC1, ITIH3, S1PR3, KIF26B, OSGIN1, PPP1R13L, PIEZO2, ACSL1, KRT81, PGM1, SPINT2, PEX19, PFKP, SULT1E1, ANAPC16, SVEP1, MYH1, ASPH, TBC1D12, DPP9, MBOAT2, OCRL, CDH11, ABTB2,
CELSR1, TIAM1, SEL1L3, DPP4, CDH6, MANBA, PNKD, ZC3H6, WNT2B, DCLK1, FBXL13, SLC7A5, THBS2, SIRPA, DGKA, PLXNA2, XPOT, TUFT1, PLXND1, LRP5, PLOD2, KDELR3, SLC12A4, SH3RF1, LIMA1,
EEF1AKMT3, SIL1, SRXN1, CFLAR, PPP3CA, UBL4A, RORA, CDH2, APLP1, COL5A2, CXCL12, RPL9, ALDH3B1, CEMIP, PALLD, SC5D, AHCYL1, PSG6, ITGB1, AEBP1, TMED10, PIEZO1, STK39, CRYZ, PDIA3,
NIT2, SACK1G, EPHX1, COL5A1, SLC15A4, PGM2, NOL3, FEM1B, FTL, SPARC, L3HYPDH, MOSPD2, NIPAL3, MKNK2, SLC30A4, UGDH, POLGARF, LGMN, PLEKHA2, KMT5B, ENAH, PLK3, ATP13A3, PLSCR3, DDHD2,
ATG16L2, TTC17, PINK1, ZSWIM4, ITPR2, WIPI1, FBXL8, NBAS, SESTD1, TRIM22, CYBRD1, TIPARP, MTARC2, GLG1, PER1, TRIM62, POLR2J3, ADAP1, AFAP1, P4HA3, SLC6A13, EZR, ASPN, DMD, CD59,
VSIR, CNTN3, FCGBP, ADAMTS6, SGK1, ATP6V1A, RECK, IL1B, PDLIM5, DYM, KBTBD11, RHBDF2, ERRFI1, BGN, TSPAN31, PARVA, CCNA1, DNAJB9, GFM2, MEGF6, RNF41, MYL9, TFPI2, PTGFRN, ABHD14B,
ITGB3, GPRC5A, GSTT2B, SUGCT, ALDH18A1, DYNLT1, MCC, EIF4A2, EFEMP1, EPHA2, SLC25A37, RAB11FIP1, MYL12A, GALNT5, GSTM4, MFAP5, LIPH, GRAMD1C, NANS, SOWAHC, CPNE7, DAAM1, TYRO3, LOX, PXDC1,
PIP4K2C, CSRP1, PLEC, SUSD6, ATP8B3, COL8A2, TGFB1, IL1A, DAPK1, UVRAG, TBC1D32, FNDC3B, SLC11A2, APLP2, F2RL2, ASPHD1, MICAL2, PMEPA1, TMTC1, RBMS1, COL1A1, AP1G2, WNK4, COL8A1, VPS39,
TGM2, KCNAB2, EML2, PLK2, CFAP251, PCCB, FNBP1, APBB2, NSMF, PROSER2, P2RX5, LMO7, CRLF1, CCN2, IGDCC4, HHIPL1, PTCHD4, KRT8, DSE, ADAM10, RBPMS2, NEGR1, TBC1D3E, KRT86, RAB3GAP1,
MYH4, TTC3, NPTXR, GALNT10, EIF2AK1, SUSD1, PORCN, MAML2, KCTD16, LFNG, CALD1, PAPPA, ALDH1L2, GSR, ARHGEF10, ZNF429, IL13RA1, FKBP11, TIMP1, MYPN, STT3B, TRPC1, SLC2A1, PYGL, SULT1B1,
MAN2A1, EDN1, COL1A2, EVI5, DCAKD, SEC22B, SLC7A1, CBFA2T2, NPC1, KLHL36, PTPRM, NYNRIN, BICC1, SEMA3C, SLIT3, HSBP1L1, GAS6, NLGN4X, OPHN1, SLC3A2, TES, MRC2, FAM234A, GALNT2, KLF9,
NUDCD1, FHIP2B, NSG1, NF2, CLIP4, YES1, MTMR3, VMP1, HAGHL, CALU, ACO1

Down-regulated or lower (1001):
A2M, ABCA1, ABCB8, ABCC4, ABLIM3, ACE, ACIN1, ACKR3, ACP2, ACVR1, ACVRL1, ADAMTS14, ADAMTS18, ADAMTS2, ADAMTS4, ADAMTS9, ADAR, ADGRF5, ADGRG1, ADORA2A, AFAP1L1, AFAP1L2, AFF3, AGFG2, AGPAT4,
AGPAT5, AHRR, AIF1L, AKAP8, ALDH1A1, ALPK3, AMDHD2, ANAPC5, ANGPT2, ANGPTL2, ANKFY1, ANKLE1, ANKRD31, ANLN, ANP32E, ANTXR2, AP3B1, APOBEC3B, APOL1, ARFGEF3, ARG2, ARHGAP11A, ARHGAP17, ARHGAP18, ARHGAP19,
ARHGAP31, ARHGAP33, ARHGEF15, ARHGEF17, ARHGEF40, ARHGEF7, ARL11, ARL4C, ARL6IP1, ARRB1, ASF1A, ASPM, ASRGL1, ATP2B1, ATP2B4, ATP8A1, AUNIP, AURKA, AURKB, B2M, BAALC, BACE2, BAHCC1, BAZ1B, BCL6B,
BCR, BIRC5, BLM, BMX, BRCA1, BRCA2, BRD8, BRIP1, BUB1, BUB1B, C12orf75, C14orf132, C1QTNF6, CA4, CALCRL, CAMKMT, CARD8, CASP2, CAV1, CAVIN2, CAVIN3, CCDC102B, CCDC137, CCDC3, CCDC57,
CCDC71L, CCNA2, CCNB1, CCNB2, CCNF, CCP110, CCT2, CCT6A, CCZ1B, CD163L1, CD2BP2, CD34, CD82, CD93, CDC20, CDC25A, CDC25B, CDC25C, CDC45, CDC5L, CDC6, CDCA2, CDCA3, CDCA4, CDCA5,
CDCA8, CDCP1, CDH5, CDK11A, CDK2, CDK2AP1, CDK4, CDT1, CENPA, CENPE, CENPF, CENPI, CENPO, CENPU, CEP135, CEP250, CEP41, CEP55, CEP89, CETN2, CHCHD7, CHEK1, CHERP, CHN1, CHST1,
CHST15, CIP2A, CKAP2, CKAP2L, CKS2, CLDN5, CLEC14A, CLEC1B, CLIP2, CLMP, CLSPN, CLU, CMTR1, CNKSR3, CNTLN, COL12A1, COL18A1, COL27A1, COL5A3, COL6A1, COL6A2, COLEC12, CORIN, CORO1A, CORO2B,
CPNE1, CPSF7, CPT1C, CRACD, CREM, CRMP1, CRTAC1, CRYBG1, CSF2RB, CST1, CSTF1, CTHRC1, CTSC, CTSS, CTTNBP2, CXCL3, CYP27A1, CYREN, CYTH1, CYTL1, DAB2IP, DAGLA, DBI, DCHS1, DCLRE1A,
DDIAS, DDX1, DDX11, DDX39B, DDX46, DDX60, DENND3, DEPDC1, DEPP1, DHCR24, DHDDS, DHX15, DHX9, DIPK1B, DIPK2B, DIRAS3, DKK3, DLGAP5, DLL4, DNA2, DNAJA1, DNAJC11, DNAJC2, DNAJC9, DNMT1,
DNPEP, DOCK9, DOT1L, DPF3, DPYSL2, DRD1, DSN1, DTL, DTX3L, DUSP4, DUSP6, DYNC2I2, DYSF, ECHDC1, ECT2, EDNRA, EEF1E1, EFHD2, EFNA1, EFS, EGFR, EHD3, EHD4, EIF2B2, EIF4G2,
EIF5, ELAPOR2, ELFN2, ELOA, ELP6, EMP1, EMP2, ENPP1, EOLA2, EPHA4, EPHB2, EPHB4, ERCC6L, ERG, ERH, ESAM, ESM1, ESPL1, ETF1, ETV1, ETV5, EXO1, EXOC3L1, EXOC6, EXOSC10,
EXOSC6, EXOSC8, EXT1, EZH2, FABP4, FABP5, FADS2, FAM107A, FAM111B, FAM13A, FAM168B, FANCA, FANCE, FANCI, FASN, FBXL7, FBXO5, FEN1, FGD5, FGF5, FGFR1, FLCN, FLG, FLT1, FLT4,
FMN1, FMN2, FMNL3, FOXD1, FOXF1, FOXM1, FOXP1, FRMD4A, FRMD4B, FRMD8, FRY, FST, FZD1, FZD7, GABRP, GALNT18, GALNT6, GAS2L3, GASK1B, GBP2, GBP4, GDAP1, GFM1, GIMAP1-GIMAP5, GIMAP4,
GIMAP6, GIMAP7, GIMAP8, GINS1, GINS2, GINS3, GINS4, GJD3, GLCE, GLT8D2, GLYR1, GMFG, GMNN, GNA14, GNG2, GON7, GPIHBP1, GPM6B, GPR37, GPRIN1, GPSM2, GRK5, GRWD1, GSDMD, GSTCD,
GTF2H2C, GTSE1, GYPC, H1-0, H1-10, H1-4, H1-5, H2AX, H2AZ1, H3-3B, HAS2, HAUS8, HCFC1R1, HDAC1, HDX, HECW2, HELZ2, HERC6, HEXIM1, HGH1, HID1, HIVEP3, HJURP, HLA-A, HMGB3,
HMGN2, HMMR, HNRNPA2B1, HNRNPD, HNRNPDL, HNRNPH1, HNRNPH2, HNRNPK, HNRNPM, HNRNPR, HNRNPU, HNRNPUL1, HOPX, HOXA10, HOXA7, HOXA9, HOXB3, HOXB4, HOXB6, HSPA14, HSPH1, HTRA1, HTRA3, HYAL2, HYLS1,
ICA1, ICAM2, ICE1, IFI16, IFI27, IFI44, IFIH1, IFIT3, IFITM1, IFT57, IFT74, IGF2BP3, IGFBP2, IL31RA, IPO9, IQGAP3, IRF1, ITGA10, ITGA6, ITPR3, ITPRID2, JAK1, JUN, JUP, KBTBD4,
KCNH8, KCNMA1, KCNU1, KCTD10, KCTD3, KDR, KHSRP, KIAA0040, KIF11, KIF13B, KIF14, KIF15, KIF18A, KIF18B, KIF19, KIF20A, KIF20B, KIF21B, KIF22, KIF23, KIF2C, KIF4A, KIFC1, KITLG, KLHDC8B,
KNL1, KNSTRN, KNTC1, KPNA2, KPNB1, L3MBTL3, LAMA4, LAMB3, LAP3, LAPTM5, LAYN, LCP2, LDB2, LGALS9, LIPG, LMBR1, LMNA, LMNB1, LMO2, LPAR1, LPIN1, LRATD1, LRFN5, LRIG1, LRR1,
LRRC17, LRRC32, LRRC8B, LRRC8C, LTBP1, LY6K, LYVE1, LZTS1, MAD2L1, MAGEF1, MAIP1, MALL, MAML3, MAP4K2, MAPK8IP1, MARCKSL1, MAST4, MB21D2, MCAM, MCM10, MCM3, MCM4, MCM5, MCM7, MCTP1,
MDK, MED16, MEF2C, MEIS1, MELK, MERTK, METAP1, MEX3A, MFNG, MGST2, MITD1, MKI67, MLH1, MMP10, MMRN1, MMRN2, MMS22L, MPP4, MRC1, MRPS16, MRPS6, MSANTD3, MSH2, MSH6, MSRA,
MTFP1, MTG1, MTG2, MTMR4, MTSS2, MTUS1, MUSK, MXRA5, MXRA8, MYL6B, MYLK, MYO10, MYO1B, N4BP3, NAMPT, NANOS3, NAPSA, NASP, NCAPD2, NCAPD3, NCAPG, NCAPG2, NCAPH, NCAPH2, NCOA5,
NDC1, NDC80, NDN, NDRG4, NDST1, NECTIN1, NEK2, NELFCD, NEO1, NES, NETO2, NEURL1B, NFIL3, NHSL2, NNAT, NOL11, NOP56, NOTCH1, NOTCH3, NOTCH4, NPBWR1, NPR1, NPRL3, NR2F2, NRARP,
NREP, NRG1, NRK, NRM, NRN1, NRP1, NSD2, NTNG2, NTSR1, NUP107, NUP153, NUP50, NUSAP1, NXF1, NXN, OAS3, OLFM2, OLFML3, ORAI2, OSGEP, OSR1, PAFAH1B3, PAG1, PAICS, PALD1,
PALM2AKAP2, PALMD, PAMR1, PANK2, PAQR8, PARP1, PARP14, PARP9, PAXIP1, PBK, PBX1, PCDH1, PCDH12, PCDH18, PCDH7, PCDHGA10, PCDHGC3, PCLAF, PCM1, PCNT, PCOLCE, PCSK7, PDE4B, PDE7A, PDGFRB,
PECAM1, PFKFB4, PGAP4, PGF, PGP, PHAX, PHF19, PIK3C2B, PIK3R3, PIM3, PIMREG, PITX1, PKM, PKN3, PLAU, PLCB1, PLCG2, PLEKHG1, PLEKHG4, PLEKHG4B, PLK1, PLK4, PLPP3, PLPPR1, PLRG1,
POLA1, POLA2, POLD3, POLE, POLE3, POLK, POLR1A, POLR1B, POLR3H, POM121, POU2F2, POU4F1, PPARG, PPM1F, PPP1R16B, PPP6R3, PPY, PRC1, PRDM1, PREX1, PREX2, PRIM2, PRKAR2B, PRKCH, PRKCSH,
PRP4K, PRPF4, PRR29, PRRX1, PRSS12, PRXL2A, PSIP1, PTBP1, PTGER2, PTGER4, PTMA, PTN, PTP4A3, PTPRE, PTPRN2, PXMP2, PZP, QRICH1, RAB33B, RAB3B, RACGAP1, RAD21, RAD51AP1, RAD51D, RAI14,
RALA, RALB, RALGAPA2, RANBP1, RANBP10, RAPGEF1, RAPGEF5, RASA3, RASAL3, RASGRF2, RASGRP3, RASIP1, RASL12, RASSF2, RAVER1, RBFOX2, RBM14-RBM4, RBM17, RBM4B, RBMX, RCAN1, RECQL4, RELL1, RELN, RFC2,
RFC3, RFWD3, RGS3, RGS5, RHOJ, RIGI, RIN1, RIN2, RIN3, RNASE3, RNF114, RNF144A, RNF144B, RNF182, RNF40, ROBO4, RPA3, RPUSD1, RRM1, RRM2, RRS1, RUNX3, S100A6, S1PR1, S1PR4,
SAAL1, SACK1D, SAMD9, SAMHD1, SAP30, SAPCD2, SASH1, SCARA3, SCARF1, SCD, SCN8A, SCUBE3, SDC1, SEMA3A, SEMA3F, SEMA3G, SEMA6B, SEPHS1, SERPINB7, SETBP1, SETMAR, SF1, SF3A1, SFPQ, SFRP1,
SGCZ, SGO2, SH2B3, SH3BP2, SH3BP4, SH3BP5, SH3TC1, SHANK3, SHCBP1, SHE, SHISA3, SHROOM4, SIVA1, SIX1, SKA1, SKA2, SKA3, SKAP2, SLC12A6, SLC18B1, SLC19A1, SLC25A15, SLC37A2, SLC38A5, SLC4A2,
SLC4A8, SLC7A14, SLIT2, SLITRK5, SMAD1, SMARCD1, SMARCE1, SMC1A, SMC3, SMC4, SMIM3, SMOC1, SMPD4, SNAI2, SNN, SNRNP25, SNRPA1, SNX5, SOCS2, SOCS3, SORBS2, SORD, SOS1, SOX11, SOX7,
SOX9, SPAG5, SPATA13, SPATC1L, SPATS2L, SPDL1, SPHK2, SPINK5, SPNS2, SPOCD1, SPRED2, SPRY2, SPTBN5, SREBF1, SRSF1, SRSF10, SRSF2, SRSF3, SRSF6, SSBP3, ST6GALNAC3, STAB1, STARD8, STC1, STEAP1,
STEAP1B, STIL, STIM2, STING1, STK32B, STK39, STMN1, STMN3, SULF2, SV2A, SVIL, SYNCRIP, SYNE3, SYNJ2, SYNRG, SYT1, SYT12, SYTL2, TACC2, TACC3, TAOK2, TATDN2, TBCD, TBX2, TBX3,
TBX5, TCAF2, TCF19, TCN2, TEAD2, TEDC1, TEDC2, TELO2, TENM4, TENT5B, TEX10, TFDP1, TGFBR2, THSD7A, TICRR, TIE1, TIGD4, TIMELESS, TIMM8B, TIPE1, TJP2, TK1, TM4SF1, TM4SF18, TMC6,
TMCC3, TMEFF2, TMEM109, TMEM132A, TMEM132B, TMEM154, TMEM158, TMEM273, TMEM35A, TMEM74, TMEM97, TMPO, TMX2, TNFRSF10C, TNFRSF19, TNNC1, TNS2, TOMM40, TOMM6, TONSL, TOP1, TOP2A, TOPBP1, TPM3, TPX2,
TRA2B, TRAM1L1, TRERF1, TRHDE, TRIB1, TRIM21, TRIM25, TRIM55, TRIOBP, TRIP13, TROAP, TRPA1, TRPC3, TRPM2, TSFM, TSHZ1, TSPAN15, TSPAN18, TSPYL5, TTC29, TTK, TTLL11, TTYH3, TUBA1A, TUBB,
TUBGCP2, TXN2, TXNL4B, TYMS, UACA, UAP1L1, UBB, UBE2C, UBE2E1, UBE2E3, UBE2T, UBP1, UBR7, UHRF1, UNC5D, UNG, URM1, USP18, USP6NL, UTP25, VASH1, VAT1L, VCL, VEGFC, VPS37B,
VWA5A, VWF, WBP4, WDFY4, WDHD1, WDR62, WDR76, WLS, WSCD1, WWC1, XAF1, XRCC5, XRRA1, XYLT1, YWHAB, YWHAQ, ZBED1, ZDHHC3, ZMIZ2, ZNF438, ZNF469, ZNF521, ZNF608, ZNF618, ZNF697,
ZWINT

Study: GSE233679
